Organism: Homo sapiens
Source: Enrichr library HDSigDB Human 2021
Set type: gene signatures collected for Huntington's disease research
Resource: https://www.hdinhd.org/

Genes (41):
- CAMKK2 (calcium/calmodulin dependent protein kinase kinase 2)
- MYL4 (myosin light chain 4)
- STARD8 (StAR related lipid transfer domain containing 8)
- TFEB (transcription factor EB)
- ENPP6 (ectonucleotide pyrophosphatase/phosphodiesterase 6)
- PDP1 (pyruvate dehydrogenase phosphatase catalytic subunit 1)
- PLEKHA2 (pleckstrin homology domain containing A2)
- WFS1 (wolframin ER transmembrane glycoprotein)
- BSCL2 (BSCL2 lipid droplet biogenesis associated, seipin)
- DAB2 (DAB adaptor protein 2)
- APOE (apolipoprotein E)
- MAST3 (microtubule associated serine/threonine kinase 3)
- F8A2 (coagulation factor VIII associated 2)
- GPT (glutamic--pyruvic transaminase)
- HSPA1B (heat shock protein family A (Hsp70) member 1B)
- CPNE5 (copine 5)
- GPRASP1 (G protein-coupled receptor associated sorting protein 1)
- DNAJB5 (DnaJ heat shock protein family (Hsp40) member B5)
- SLMAP (sarcolemma associated protein)
- RTN4R (reticulon 4 receptor)
- PDE4D (phosphodiesterase 4D)
- PRRT3 (proline rich transmembrane protein 3)
- SDF2L1 (stromal cell derived factor 2 like 1)
- HTT (huntingtin)
- CHUK (component of inhibitor of nuclear factor kappa B kinase complex)
- EARS2 (glutamyl-tRNA synthetase 2, mitochondrial)
- DCC (DCC netrin 1 receptor)
- CAMKK1 (calcium/calmodulin dependent protein kinase kinase 1)
- DNAJB1 (DnaJ heat shock protein family (Hsp40) member B1)
- SHC2 (SHC adaptor protein 2)
- LZTS3 (leucine zipper tumor suppressor family member 3)
- ANKRD63 (ankyrin repeat domain 63)
- F8A3 (coagulation factor VIII associated 3)
- RDX (radixin)
- F8A1 (coagulation factor VIII associated 1)
- CRYAB (crystallin alpha B)
- HSPA1A (heat shock protein family A (Hsp70) member 1A)
- SYNPO (synaptopodin)
- CHPF (chondroitin polymerizing factor)
- ITPR1 (inositol 1,4,5-trisphosphate receptor type 1)
- EWSR1 (EWS RNA binding protein 1)

Gene set: Differentially Expressed Proteins In Cortex Of 10 Mon HD Q175 Mice Vs Q20 PXD005485
